# LJP009 HA1E 24H-dasatinib-0.12

Organism: Homo sapiens
Source: Enrichr library LINCS L1000 Chem Pert
Set type: genes differentially expressed after treatment with a drug or compound
Resource: https://clue.io/

Up-regulated or higher (45):
GAS1, FBXO11, FAP, DDIT4, CYBA, PPARD, SELENOP, PYCARD, PLAAT3, TUSC3, GOLGA8A, ASPN, TMT1A, CAMK2N1, IFI6, P4HTM, DPYD, PFKM, TCFL5, BAX, COMP, KCNJ2, NR2F1, CTSK, NEAT1,
HOXA5, IRS1, NR4A2, CDH11, C1S, TRIM22, PPIC, AMPD3, CTSD, BST2, MUC5B, SERPINF1, IFITM1, SFRP4, LIMCH1, SEL1L3, SLIT2, CRELD2, ENPP2, ASS1

Down-regulated or lower (45):
SLC27A3, NCOA4, SLC39A14, NGRN, ZYX, ANXA2, ANPEP, RCAN1, XBP1, ITGA5, JAG1, LOX, SERPINE1, GATA6, IER3, SKIC8, HMGCS1, CAV1, NRN1, BZW2, UGT2B28, RHOB, FABP7, GLIPR1, SLC7A7,
PCK1, MSMO1, COL4A2, CYCS, SUB1, TUBB2A, PYCR1, IGFBP3, ADA, MT1M, TM4SF1, FERMT2, MAGEA6, MPP1, SERPINA3, TPM1, PCOLCE2, TNS1, STC2, FAM107A
